CPC005 HA1E 24H-chelidonine (+)-10.0
Homo sapiens, Enrichr library LINCS L1000 Chem Pert

Set type: genes differentially expressed after treatment with a drug or compound
Resource: https://clue.io/

Up-regulated or higher (89):
ABCA5, ABCA6, ACAD8, ACTL7A, ADAMTS7, AHCYL2, APAF1, ARF4, ARHGAP28, BAHCC1, BBIP1, BMP5, C2CD2L, CA4, CACNA2D2, CAMSAP2, CCND2, CGGBP1, CINP, COQ7, CSNK1A1, CTNNAL1, DIMT1, DMWD, DTNB,
DYNLT3, EI24, EIF2B3, ENDOU, EPHA2, EPHA3, EPHX2, EPS8L1, ESS2, GABRR2, GNA15, H2BC4, HDAC6, HEY1, HFE, HGF, IDS, IL2RG, IMPG1, IMPG2, ITGA2B, ITPK1, ITSN1, JAK3, LIMCH1,
LINC01565, LMO4, LMX1B, LONP2, LPAL2, NPC2, NR0B1, NR0B2, NR2E3, NUDT21, ODR4, OGT, P4HA2, PAX4, PIH1D1, PNP, PPP1R13L, PRPF18, PSG3, PVR, RAD50, SH3BP5, SMYD3, SNTB2, STUM,
TADA3, TAF1A, TAPBPL, TGFB2, TIMM9, TPI1, VAMP4, WASHC3, ZNF451, ZNF787, ZSCAN18, ZSCAN2, ZSCAN5A, ZSWIM1

Down-regulated or lower (104):
FOLH1 HEXB COCH XBP1 GADD45B RSU1 ADCY2 EEF1D GULP1 BNC2 GAPDH CD55 CD164 OPLAH ARMC6 FN1 REX1BD COLGALT2 PPFIBP2 NOTCH1 APBA3 COQ8A CHIC2 CLEC5A TRAM2
ATP2C1 ELAVL4 EPRS1 LSR AGK IL22RA1 CREM EGOT CREB1 AK2 LRRC41 ABCC2 CDKN2D BEX4 STIMATE PPIA FAIM DNASE2 DCK CSGALNACT2 BMP8B TM9SF3 FMO2 DUSP3 HRH3
CPS1 TCERG1 GGA2 KRT12 EGFR CCL18 CDK10 ADSS2 CCKAR DNAJC9 NALF2 IQGAP1 C14orf93 AGXT CEP72 CNOT8 CEP97 FLAD1 ARTN GUCY1A2 HDC CNOT3 CALM1 DHX9 LYRM1
PRCP CRBN FNDC4 APC AKT1 RGS2 ARHGAP35 ARID5B C11orf71 FFAR2 CD7 DUT BLK MYL9 AMD1 TMEM267 ATP8A1 CCDC91 ATF4 BAP1 SYPL1 LAGE3 DBH CCDC59 RADX
NAV2 STAMBP RECK CYSLTR2
